# Nfi Govern Guard Irreversible GSE135142 1

Organism: Mus musculus
Source: Enrichr library RNAseq Automatic GEO Signatures Mouse
Set type: genes differentially expressed between conditions of a GEO RNA-seq study

Up-regulated or higher (250):
Gabrb3, Heph, Reep1, Barx2, Scrg1, Wnt16, Robo2, Ifi27l2a, Ctnnd2, Tle6, Agbl2, Bgn, Lrrk2, Dzip1l, Col4a6, Hs3st6, Tmem200a, Aox1, Mafb, Ace, Rab6b, Fibin, Magee2, Chd3, Adam10,
Pcbd1, Gsap, Pclaf, Kntc1, Tmem176a, Ifit2, Exoc3l4, Prune2, Pak1, Esco2, Sgo1, Ppp1r3b, Mest, Gucy2g, Aldh3b1, Gpx2, Gpnmb, Ccdc3, Znf41-ps, Pcdh20, Gja1, Plekha6, Top2a, Fhl2, Serpinb11,
Nppc, Ca12, Sema3f, Tafa4, Prr9, Depdc1b, Thsd4, Pamr1, Gphb5, Nup37, Them5, Tcf19, Pappa, Fam110b, Esr1, Cps1, Cyp21a1, Birc5, Mastl, Pcdh7, Lmcd1, Dhrs9, Smc2, C1s1, Wdr86,
Lhfpl1, Kirrel3, Dlgap5, Gmpr, Tmem132a, Armcx2, Ogdhl, Spc25, Bst1, Wls, As3mt, Lzts1, Abcc8, Tk1, Tgif2, Gm4366, Cxcl2, Smtn, Gm8203, Gtse1, Gap43, Gm6055, Mcam, Lgr4, Igfbp7,
Itga8, Ptprn2, Racgap1, Prelp, Pkp2, Olr1, Chst9, Mki67, Pitpnc1, Elk3, Fgf13, Fjx1, Dnaaf10, Clspn, Fhod3, Loxl2, Adamts5, Zfp52, Piezo2, Ephb1, Trbc2, Gask1b, Tle1, Cald1, Stard13,
Inpp5j, Cxcl9, Slc18a3, Popdc1, Cavin2, Lamb1, Gabarapl1, Hmga2, Lratd1, Tmem144, Pcsk6, Glce, Epha4, Rad54b, Egflam, Kif26a, Rerg, Cdca5, Adamts15, Glrb, Col4a4, Pck2, Arhgap22, Bnip3, C1qtnf6,
Pdgfc, Gm826, Rhoc, Tnfrsf11b, Slit1, Kcnn3, Tnc, Cdca7l, Dglucy, Col2a1, Ppp1r14c, Slc36a4, Fstl1, Pitpnm3, Nlgn1, Sox4, Rab31, Opcml, Sorbs2, Fndc1, Mocs1, Itgb5, C1ra, Uhrf1, Timp3,
Prc1, Plac9, Lrrc4, Popdc3, Cpa2, Sphkap, Spire2, Col1a1, Dsg2, Prss33, Slc43a3, Prag1, Cyp2g1, Egfl6, Anln, H2bc4, Chsy3, Synpo2, Gm11733, Cpq, Hpn, Dpysl3, Epdr1, Pou2af3, Sulf2,
Gm12671, Gm10359, Adamts20, Ndc80, Myo1d, Nrg1, Capza1-ps1, Acot11, Ccdc34, Stom, Trim46, Vit, Kcnq3, Wnt6, Ankle1, Cpt1c, Rprm, Lmo3, Igsf3, Cd44, Ggt1, Lgals9, Ramp3, Col4a5, Pdgfd,
Gm17455, Serpinb6b, Il17rb, Cadm1, Atp12a, Ucp2, Dlg4, Pbk, Serping1, Ccdc68, Meioc, Tagap1, Steap1, Serinc5, Pi15, Prkaa2, Nuf2, Asf1b, Lrrc8c, Selenop, Srpx, Ext1, Fads3, Igf2r, Xkr5

Down-regulated or lower (250):
Alox5 Eps8 Plin2 Aspn Acsbg1 Gm14213 Ces1d H2-Aa Slc43a1 Kctd12 Cyp1a1 Nuak1 Scn5a Adamtsl4 Cpeb1 Tlcd4 Enc1 B3galt2 Sdr42e1 Me1 Gjb6 Cyp4b1 Tmem229a Fads6 Unc13b
Ecm1 Arl4a Shisal2b Eno1b Ptgs1 Fam180a Ism1 Gm94 Shank3 Krt1 Hsd17b7 D7Ertd443e Il34 Ltbp2 Adh7 Alms1-ps1 Kcnk2 Chst13 Tns1 Rtn4rl1 Far2 Pdzk1 Odc1 Tgm5 Serpinb6c
Steap3 Cgnl1 Lss Adh1 Cyp4a32 Grik1 Tmprss4 Rps25-ps1 Ccdc88c Adamts14 Scd1 Ackr4 Dnah2 St6galnac5 Elovl5 Elovl4 Wdfy4 Guca2a Etnk1 BC048671 Slc46a3 Paqr7 Psapl1 Tgfbr3 Slc26a7
Soat1 Nrtn Dhcr24 Fa2h Faah Tagap Mrgprb11-ps Krt77 Slc7a2 Itih5 Aadacl4fm4 Avpr1a Sctr Fgfbp1 Col8a2 Sardh Liph Myzap Anpep Rps2-ps10 Gm8226 Gm5855 Il33 Arhgef16 Snorc Acss2
Slc1a5 Cyp4f39 Cck Hamp2 Zfp980 Myoc Nat8f7 Fasn Ccl27al Fzd9 Gm37009 Dapk2 Nkain3 GM10040 Rhbdl3 Gm14292 Mc5r Cd36 Bche Akr1c18 Plaat3 Mef2b Gdf10 Ermard Cyp3a13
Mgll Aadac Pctp P2ry1 Fam13a D030025P21Rik Il11ra3 Serpina3b Ccl27a Abca4 Mme Sdr16c5 Hopx Emilin3 Arvcf Gm6123 Tead4 Npr3 Crabp1 D330020A13Rik Igfn1 Slc24a3 Fam171b Mrgprb9-ps Gm2174
Gm10420 Elovl3 Ly6g6c CAAA01147332.1 Ngef Rps2-ps6 Smpdl3b Tnfrsf19 Arhgap26 Gm14253 Rarres1 Cacna2d2 Prxl2a Krt24 Gltp Insig1 Abcb1b Cds1 Gdpd2 AAdacl4fm3 Prickle2 Ankrd35 Ripor3 Adgre4 Sdk2
Mrgprb3 Tmt1b Sdr16c6 Camkv Cxcl12 Fpgs Smagp Acer1 Grem1 Cdsn Glo1-ps Slc6a19 Hsd17b12 GM13225 Acacb Krt75 Plpp3 Ccer2 Elovl6 Cdkn1c Acoxl Lpl Ptpru Ptgfr Syne3
Ifitm6 Rnf39 Serpinb1c Fsd2 Pde9a Serpina9 Panx3 Adamtsl3 Hivep3 Gm9726 Sez6l Rnase2b Cbr1b F8a Adh6a Glp1r Gxylt2 Tlcd3b Arrdc3 Fxyd6 Rasgef1b Krt10 Gm5739 Ebf1 Bpifc
Tgm2 Ntrk2 Epb42 Hba-a1 Prss41 Zdhhc2 Masp2 Epas1 Hephl1 Atp6v0c-ps2 Adgrf4 Lgr6 Pla2r1 Vamp4 Slc15a1 Grp Tacr1 Aadacl2fm1 Rnps1-ps Steap4 Dpy19l1 Col23a1 Gng4 Itga4

Study: GSE135142
